Organism: Homo sapiens
Source: Harmonizome dataset NIBR DRUG-seq U2OS MoA Box Gene Expression Profiles
Set type: drug perturbation
Association: gene-drug perturbation associations by differential expression of gene following drug perturbation
Measurement: gene expression by RNA-seq

Increased expression (212):
LCE1C, KRTAP2-3, PHLDA2, CDPF1, TIMP1, TGM2, GDF15, KRT34, HRNR, S100A2, TAGLN3, PRR9, LCE1E, SDC1, FDXR, SYTL3, C11orf24, KISS1, LGALS7B, TENM4, APLP1, NECTIN4, IFI27L2, GPX1, NDUFAF8,
SPNS1, CSRP1, LINC02762, LAPTM5, KRT17, BLCAP, SPHK1, ARPC1B, SHC1, CCN2, CST3, PDLIM4, CD82, GOLT1A, RHOG, PLEK2, MYL6, GRHL3, RAPGEF3, MT2A, MUC12, PLK3, INKA2, SUGCT, CLTB,
MIMS2, SYTL1, SLC48A1, CCL3, UPP1, ESM1, CSF2, IL1A, VAMP5, LPXN, HMOX2, SACK1H, EVA1A, SMAGP, TAGLN, SMIM29, ETV4, SMPD1, SERTAD1, CRYAB, CLMB, FAM50A, FRMD6, ALDH3A1, S100A6,
TUBG1, CIB1, FGF1, CCL4, CCND3, DGCR6L, PARD6G, RFTN1, LAGE3, CARD19, GPAA1, SERPINE1, LRP10, DRAXIN, PGF, RAC2, ADGRG6, UROD, ZNF853, CD44, KRT15, SEC14L2, TMEM40, CHRNA3, DNPEP,
FLYWCH1, DGKA, C1orf122, CD40, STARD10, CKB, BBC3, TNFRSF14, PADI4, DMKN, IL11, NR4A3, GLRX, PPY, PPFIBP1, PSMD2, ARC, PHLDA3, RHOF, SDF2L1, SERINC2, IER3, RELB, FCRLB, SEC61A1,
RFNG, SLAMF7, HBEGF, ITPKA, DGKI, FXYD5, SLAMF9, NENF, ZNF593, GREB1, NKX2-5, DPYSL4, CDIP1, PLAU, CENPX, APOBEC3B, CAMK1, COL22A1, GPNMB, OCIAD2, RNASEK, GALE, SCAF1, MMP3, MZT2A,
TOR1A, APOBEC3C, OSBP2, SLC39A13, LMF2, ATP6V0B, PRAF2, IDH2, TAX1BP3, HPCAL1, C7orf57, ASTN2, NLRP3, MYEOV, CHRNA9, UBE2L6, PCED1A, FRMD8, NADSYN1, ETV5, PSMB8, CSTB, CTPS1, GFPT2, HLA-B,
HES6, ADA, PARP3, BDH1, KRT18, PHPT1, ARHGAP1, TNFAIP1, REXO2, ZNF324B, CYFIP2, PINLYP, RER1, COL4A2, SLC52A1, TINAGL1, FASN, FAAP20, KCNC4, EHD1, GPSM1, DHRS3, SDC4, SSR3, TMEM134,
TMOD1, COL17A1, FXYD2, ATOX1, TGFA, PMM1, ZBED2, OXLD1, UBTD1, DDB2, PDE6G, BAK1

Decreased expression (198):
DHRS2, TPM1, TMSB4X, CDC20, CLPTM1L, XPO1, BMP4, MN1, PIF1, HAPLN1, ANXA10, HNRNPDL, FLOT1, KRT80, ANP32B, HNRNPD, PCBP2, HDGF, CITED2, ID1, SRSF3, LDHA, ANXA2, CDKN3, HSP90AB1,
KIF20A, HNRNPA2B1, MCM3, SMAD6, CCDC167, KRT10, STMN1, EIF4A2, CKS2, RCOR3, DDX17, KHDRBS1, LMNB1, KNSTRN, NONO, HSPA1A, SET, TCP1, KPNA2, GLIS2, SUN2, HNRNPA1, PTMA, RPL34, HNRNPF,
DLGAP5, TUBB, EDIL3, HNRNPC, CXCL14, SNRPG, TGIF1, KTN1, CDCA8, SFPQ, HJURP, NAP1L1, SYT12, ACKR3, TENT4A, ACTG1, SVBP, PGRMC2, RPL12, DHX15, ERBIN, CBX3, HNRNPA3, NPM1, HSD17B4,
TRIM16, RHOA, DUT, SNX5, MAGED1, CDC25C, ARHGAP35, CCNB2, HMGB2, HYLS1, PPP1CC, DCBLD2, CDCA3, MCM6, THOC6, DAG1, KIF22, NBEAL1, GINS2, HP1BP3, MAB21L4, PRDX1, ZNF404, LFNG, TGFB2,
NREP, SAPCD2, EBNA1BP2, KIF2C, RPL22, PTRHD1, DNAJC5, KDM1A, PRAME, TRA2B, CEP55, SLBP, TIA1, GNB1L, JADE1, RHOBTB3, MRPL48, CCT5, NDUFB4, CCT4, CALM2, HCFC1, HSPB1, USP9X, SLC38A2,
TPX2, EDN2, CLPX, NFIB, NACA, CENPF, AKIRIN1, RBM17, LACTB, ANAPC16, TMEM14B, CCDC47, TOP2A, SREBF1, SRSF2, IMPDH2, YWHAQ, SRSF1, USP22, UBE2E3, ARHGAP11A, SACK1D, RAN, WNT11, CCNB1,
EID1, URGCP-MRPS24, SMC4, PPP1CB, HNRNPM, PCCB, GNB1, REPIN1, SRP72, RPL5, SDC2, RBM39, NACA2, PSRC1, SLC44A1, GSE1, XRN2, NASP, ILF2, LSM14B, GPSM2, LMNB2, NME6, AKIP1, GADD45B,
BRD8, METTL5, SKA2, RBM3, RAD21, APEX1, AURKA, CCDC85C, NUCKS1, CSDE1, ITGAE, PITPNB, PPA1, CREB3L4, MRPS14, PGRMC1, CYTH3, HSP90AA1, USP39, DEPDC1, TMEM256, SF1, GLS2

Gene set: BF-10-IO69_0.1uM
Dose=0.1uM, Gemcitabine, DNA Damaging Agent;Ribonucleotide Reductase inhibitor targeting SLC29A1, SLC29A2, RRM1, RRM2, TYMS, SLC29A3 (Novartis, 60750)
Link: https://pubchem.ncbi.nlm.nih.gov/compound/60750
